Gene set: CerIVastatin-7 mg/kg in Corn Oil-Rat-Kidney-3d
Species: Rattus norvegicus
Database: Enrichr library DrugMatrix
Set type: genes differentially expressed in rat or human cells and tissues after a compound
Resource: https://ntp.niehs.nih.gov/drugmatrix/

Up-regulated or higher (270):
Abcb10, Abcc1, Abcc4, Abhd8, Abi1, Abtb2, Acp2, Acsl1, Adap2, Add3, Adipor2, Adora3, Agtrap, Ahdc1, Ak3, Alb, Alcam, Alpk3, Ammecr1l, Anp32a, Arhgef12, Asic3, Asxl1, Atp2b1, Atp6v1a,
Avpr2, Baat, Bach1, Banf1, Barhl1, Bckdhb, Bcr, Bmpr1a, Bmpr2, Brd2, Camk2g, Camk2n1, Capn15, Casr, Cavin1, Ccdc86, Ccng1, Ccnt2, Cd47, Cdc42, Cdc50a, Cdk19, Cdkn1c, Chd1l, Chst10,
Cideb, Cisd2, Clcn1, Clic2, Clp1, Copz1, Cpd, Cpne3, Creg1, Csad, Csde1, Ctsh, Ctsl, Cxxc5, Cyp51, Dao, Dapk1, Dcn, Ddx24, Ddx6, Desi2, Dgkg, Dnajb9, Dnajc3, Dusp2,
Ednrb, Eif3a, Enpep, Eps8, Espn, F5, Faap24, Fkbp5, Foxa3, Fst, G6pc1, Gadd45a, Galm, Galnt2, Gapvd1, Gc, Gda, Ghdc, Gldc, Glod5, Glul, Gnmt, Gnptg, Gpatch8, Gpr21,
Gsta2, Hand1, Hip1, Hmga2, Hp, Hrg, Ibsp, Id2, Igfbp3, Il6st, Inhbe, Ints13, Ipmk, Irf2bpl, Isg20l1, Itm2c, Jmjd1c, Kcna2, Kdm5b, Klf4, Klf6, Klf7, Klf9, Kmt5a, Lage3,
Lamp2, Lman1, LOC103690178, Lrp6, Macrod1, Maf, Mag, Magt1, Map3k12, Med1, Mef2a, Mgat3, Mgll, Mmp2, Mpp1, Mrpl18, Mrpl43, Mrpl45, Mrps5, Msi2, Msl2, Mtarc2, Mtdh, Mterf4, Mtmr9,
Mxd4, Myo9a, Myo9b, Nf1, Nfib, Nlgn2, Nptxr, Nr2f2, Nt5e, Nudcd1, Nup214, Oxr1, Pabir1, Paics, Palm2akap2, Papola, Papolb, Pck1, Pcmtd2, Pdia3, Pdlim5, Pecr, Perp, Pgap2, Pgap6,
Pigr, Pkd2, Pklr, Pld2, Plpp3, Popdc2, Ppargc1a, Ppm1f, Ppp1r1a, Ppp3ca, Ppp4r3a, Prelid1, Prlr, Psma4, Psmd4, Ptprj, Pts, Pum1, Pxmp4, Pyroxd2, Qki, Rab8b, Rabl6, Rai14, Rbm25l1,
Rbms3, Rcor1, Rhoa, Rin2, Rnf166, Rnls, Rpp14, Rrp7a, S100b, Sars1, Sc5d, Scn4a, Secisbp2l, Septin4, Serpini2, Sert1, Sertad2, Slc17a5, Slc22a12, Slc29a3, Slc4a1, Slc4a4, Slc7a12, Slco1a8, Smad5,
Spon1, Spop, Spsb1, Src, Srrm2, Stat3, Stt3b, Stx7, Sult1a1, Dst, Swi5, Syt17, Tacr1, Tcf4, Tln2, Tmed7, Tmed9, Tmem252, Tnf, Tob2, Tor1aip1, Trappc5, Trio, Tsc22d4, Tsn,
Txnip, Ube2b, Ube2g1, Upb1, Uqcrh, Usp2, Utp3, Uty, Vapb, Vdr, Vps51, Wbp1l, Wdfy1, Wdr37, Xylb, Ybx1, Zbtb7a, Zdhhc20, Zfp354a, Zfp524

Down-regulated or lower (330):
Sptbn1, Dusp3, Ctdsp1, Rpl12, Galnt11, Adi1, Acy1, Nnt, Defb1, Selenof, Pitpnb, Wbp2, Myh9, Mcee, Spp2, Ltbp4, Nme2, Sft2d1, Mtmr11, Col4a1, Mpc1, Psmb7, Rarres2, Psph, Atp5f1d,
Rnf5, Anxa1, Sostdc1, Col4a5, Hao2, Gucy1b2, Rpl10, Pfdn5, Zfand6, Rbis, Marchf6, Atp6v0e2, Pgk1, Yipf5, C18h18orf32, Atp6v1c1, Slc22a18, Mrps25, Tbce, Samm50, Pccb, Tmlhe, Prdx1, Dstn, Hspe1,
Cox7b, Slc3a1, Cd74, Dio1, Cstb, Rps3a, Ugdh, Dusp7, Sft2d2, Zfp36l1, Pnrc2, Acadm, Grhpr, Nat8f3, Tst, Tsc22d1, Rnf10, Cox7a2l, Pttg1ip, Thnsl2, Atp5po, Cdv3l1, Plac8, Tmed2, Rbm39,
Sod1, Wdr83os, Wfdc2, Prdx2, Calml4, Acsm2, Rida, Pacc1, Furin, Rab11a, Snx6, Cyb5a, Plpp2, Rhoc, Fmc1, Krt7, Ldha, Nit2, Hsd11b2, Snx3, Vdac2, Kiaa1191, Glb1, Bkgd, Cops9,
Cela1, Sumo3, Tubb4b, Fbp1, Pnp, Tgm2, Gpx3, Agxt2, Tomm22, Slc22a1, Lactb2, Tfrc, Larp4b, Dcxr, Calb1, Cltrn, Fbln5, Gstt3, Aldh6a1, Gdi2, Dpp7, Gsta3, Cycs, Dram2, Skap2,
Gclc, Rere, Pgam1, Fahd2a, Gspt1, Hspa8, Snrpb, Trim35, Taldo1, Fxyd2, Txn1, Ccdc47, Rab5if, Ndufa10l1, Sec11a, Mrps23, Mrpl15, Mrpl17, Ethe1, Arpc1a, Txndc15, Fos, Hexa, Btf3, Ppp1cc,
Tbca, Cryab, Ces1c, Tardbp, Odc1, Bola3, Rmnd5a, Tff3, Ppa1, Ndufs7, Ldhb, Mrps33, Zfp36l2, Hadhb, Gstp1, Akr7a3, LOC685548, Atp5f1c, Cd63, Iah1, Atp1b1, Ndfip1, Ivns1abp, LOC100910973, Crtap,
Atp5mc3, Fuom, Abhd14b, Degs1, Mrps12, Rps19, Atp5mc1, Nit1, Atrnl1, Rbp1, Nedd8, Ddc, Cryz, Ctbp1, Tram1, Sf3b2, Crym, Cisd1, Cltc, Mrpl53, Cox5a, Phb2, Gnb1, P4hb, Mesd,
Oxa1l, UGT1A6, Rexo2, C13h1orf115, Dnpep, Guk1, Cmpk1, Sdhb, Cotl1, Hnrnpm, Rps11, Ankrd13c, Igfbp5, Pkig, Acaa2, Lrp2, Rpl39, Ldhal1, Fahd1, Uba2, Hnrnpk, Atp5f1a, Rps6, Uso1, Ap2m1,
Psmb3, Nherf1, Arf4, Cx3cl1, Rbpms2, Srsf5, Trappc1, Atp5pb, Mtch2, Pfdn1, LOC302085, Vps29, Plbd2, Comt, Slc25a3, Rack1, Calm3, Grpel1, Usp5, Tmem14c, Hmgn1, Ssr2, Entpd4, Rps20, Sub1,
Mrfap1, RGD1561181, Btbd1, Rnasek, Hsbp1, Rab29, Mdh2, Dek, Cxcl12, Sdcbp, Bdh2, Serp1, Eif4g2, Sparc, Cmbl, Epcam, Fh, G0s2, Mccc1, Rab3ip, Commd8, Cib1, Cndp1, Tns1, Maf1,
Nudt16l1, Tagln2, Klk1b3, Ndufb11, Rhot1, Itpa, Thap3, Pcbp1, Tmem176a, Inmt, Slc25a30, Snw1, Bri3, Lrpap1, Aadat, Npc2, Akr1a1, Uqcrc2, Coa5, Copa, Lamtor1, Acta2, Sdhd, Stmn1, Nrep,
RGD1564906, Msrb1, Ndufb5, Tspan3, Tpm4, Ndufb8, Mtx2, LOC690109, Scoc, Col6a3, Atp5mc2, Rps8, Apoo, Gatm, Btg2, Pah, Ndufa5, Hadh, Nedd4, Eef1b2, Kgd4, Dpp4, Atp6ap2, Rpl23, Serf2,
Smim7, RT1-Da, Ppp2r1b, Psat1, Micos10
